Ivabradine (hydrochloride)_SW48
Homo sapiens, Harmonizome dataset Tahoe Therapeutics Tahoe 100M Perturbation Atlas

Ivabradine (hydrochloride) perturbation in SW48 cell line (Tahoe Therapeutics)

Set type: drug perturbation
Association: gene-drug perturbation associations by differential expression of gene following drug perturbation
Measurement: gene expression by RNA-seq

Increased expression (100):
CD36, SLC2A1, MGAT5, EIF4B, PPFIBP1, KITLG, SEMA3B, ACTN4, ZNRF3, RAD51B, DUSP4, TBC1D5, MSI2, ZBTB7C, EEF2, TGFB2, NIBAN2, RPL3, RPL4, CDPF1, LRP8, FTH1, TANC1, AGAP1, EPHA2,
GOLGA2, PHLDA1, MCL1, PCBP2, SFPQ, GDF15, PHF14, UBR4, SLC35F5, HSD17B12, NFXL1, GNAT3, SRRM2, NBAS, CCSER1, ESRP1, HYOU1, GIGYF2, EIF4A1, NGLY1, ANXA11, FAR1, EDAR, ANKRD36, SNX13,
ATP2A2, KLF3, CD46, RERE, FHIT, ITPR3, ICA1, TBCD, IGSF9B, KIF16B, AGPS, ITGB4, UCK2, FOXP1, MYC, PTEN, FMNL2, UBE2G2, MAT2A, RNF43, MYL6, DNAJC5, FIP1L1, FAM135A, PAWR,
NFE2L1, RBM26, ANP32B, TUT4, SEMA3A, ELP2, PDE4D, IBTK, CDYL, MDN1, STT3B, FMN1, PDXK, SREBF1, EPN2, FAT1, PSMD11, SRSF1, BCL2L1, RARS1, FASTKD4, PDE10A, KANSL3, CTNND1, TCOF1

Decreased expression (100):
GAPDH RPS6 IER3 AREG HSPA5 TPT1 SERPINB1 ITGA2 TMSB10 HSP90AA1 EGR1 ERO1A EGFR HSP90B1 CD55 RPS8 RPS2 ACTG1 PLAUR RPS24 TSC22D2 RPL32 HMGA1 SNX9 LMO7
RPLP1 RPL34 RPL35A LAMA4 S100A10 ITPKC ANXA1 RPLP2 HSPA8 RPLP0 LDHA UBC LAMC2 ATXN1 YWHAZ ANXA2 HNRNPA2B1 ITGB1 EMP1 RPL26 HSP90AB1 RPS5 RPL11 SETD5 RPL5
RPL12 SGPP2 RPS25 LOC112694756 ARL6IP1 PTMA RPL31 ZFAND3 RPS13 EIF1 RPL8 ATP5F1B ZSWIM6 RPL9 FHL2 NUP50 RPL7 RPS29 RPL19 BIRC3 RBM39 GOLGA4 ZFP36L1 RPS19 RAB1A
PSMD14 YAP1 RLF RPL38 CLTC RPL17-C18orf32 RPS15 RABGEF1 NDRG1 RPS23 MAP3K20 SEPTIN7 PUM2 HMGA2 GPRC5A RPS6KA3 UGDH RSL1D1 TPM4 PPP2R2A KMT2E CSNK1A1 KLF6 ASNS RPS27A
